Organism: Homo sapiens
Source: CM4AI KOLF21J CRISPRi Gene Perturbation Atlas, Harmonizome

Up-regulated genes (283):
MAG, MAB21L1, ADAMTS18, LRRC51, NPFF, RPL28, MEOX2, SLCO2B1, H2BW2, ZNF814, OBSL1, CST6, AHNAK, CORT, CCDC154, DYNLT3, ZNF575, CASTOR2, MTMR4, SPNS2, PIERCE2, CD36, FGR, CCDC160, PABIR1,
ACTC1, SDR9C7, HYAL3, IFIT2, CA1, GPR150, MDK, CCNA1, CBX4, LIMA1, FER1L6, EMILIN3, A3GALT2, SLC35F4, LGSN, CASP4, TULP1, KCNJ10, VWA7, AFF4, FIBIN, CDC42EP5, MAP3K6, MTHFR, AVPI1,
SERPINE3, KIRREL3, ABR, MPZL2, MYL11, TSTD1, RAB36, SLC22A15, ZNF784, BSCL2, GH1, SIT1, DAND5, ALAS2, SCN4B, DENND4A, NHLRC1, ERVV-2, DUSP15, CASP10, SRRM2, WFDC1, SPARCL1, SPDYE21, LANCL3,
TGM6, LEMD1, NEURL3, FGD5, XKR3, C17orf113, UTS2B, MYRF, SAP25, MSC, FLRT3, ANKRD53, DNAAF6, CPZ, HLA-DPA1, CYB5R3, CCDC68, LONRF1, NBEAL1, HSD17B4, KCNMB1, RAMP3, SCN3B, RRP8, GRIN2D,
RBM44, DCDC2, TRIM59, LRRC46, IL17D, UGT2B7, PRDM1, MGARP, GPAT4, MARCHF9, CADM3, SLC40A1, TEKTIP1, IGFBP3, CDHR2, TMPRSS9, HKDC1, SPAG1, CEP19, LOC124902436, DCST2, VMAC, TP53INP2, BMP4, SACK1A,
GPX6, FOXD1, FAM151A, MCAM, TMEM200C, AGMAT, CELSR1, CFAP57, PACRG, CCDC152, ANK3, RNASEK, ART3, CTNND1, RIBC2, C3orf49, PAMR1, PTCRA, TCP11L1, AOX1, CALD1, PLCG2, RTL9, SPTBN4, BRSK1,
FGF16, SHBG, MYL7, IRAG2, CLSTN1, CCDC33, PANX2, SOX21, MTMR2, PROB1, SPHKAP, ZNF461, ABCA12, FAM124B, TMPRSS5, CCDC194, IQANK1, USP35, TRAF3IP2, NKAIN4, TOMM20L, GPM6B, SPON2, NAT2, GUCA1C,
PCDHA5, EBF1, DDX60L, RHPN1, SCRG1, CNTD1, SMCO3, UPK1A, SLITRK4, MPZL3, TSNAXIP1, DORIP1, HAVCR2, UBE2QL1, GALNT2, NHSL1, HRH1, EIF3CL, OR56A1, PIRT, CIITA, ENTPD2, TF, TRPV2, ADAMTS15,
SIRT3, CLK2, GTF3C5, BTD, RAI2, ALDH1L1, RND1, ZGLP1, FRS3, RHBDL1, OAF, SCNN1B, CYP2F1, CENPF, ALOX12B, GTF3C6, RAP1GAP, INHBC, LY6G6D, MEIOB, CHRD, MRPL17, TTLL10, ZNF766, GABRB2,
SNX16, ASB14, CLEC4A, IL18R1, SERPINB2, HOGA1, FBLN7, SLN, SAFB, FAM167B, CYP3A7, SSRP1, UNC13C, MBNL3, GPRC5A, NOTO, CDK15, NR1H2, RASL10A, C7, FBXO24, FAM194C, TGM2, TMEM238, CLPSL2,
PLAC1, NUDT8, KLHL34, ERG, DMAC2L, RPS6KA4, GNRH1, COL19A1, SLC24A5, GFI1, FBP1, DACT1, TFF3, TMPRSS12, AKR1C2, PON3, TRPM2, C11orf16, PLN, CPHXL2, PARP9, MTMR1, HAL, ATP10A, SV2B,
TCP11L2, HHEX, PLXNA2, NSG2, MECP2, ZCCHC17, DND1, CXCL1

Silenced gene: RAVER2
